Organism: Homo sapiens
Source: Enrichr library LINCS L1000 Chem Pert Consensus Sigs
Set type: genes differentially expressed after treatment with a drug or compound
Resource: https://maayanlab.cloud/sigcom-lincs/#/Download

Up-regulated or higher (245):
ABCA1, ADGRG6, ADPRM, ADRB2, AHNAK, AKAP12, AKT3, ALCAM, ALDH1A3, AMDHD2, AMOTL2, ANO1, ANXA1, ANXA3, APEX1, APOD, ATP5MC2, ATP9A, AXIN1, AZGP1, BTF3, CALML5, CAMK2N1, CAST, CBLB,
CCN1, CCN2, CCNB1IP1, CCND1, CCNG2, CD40, CD44, CD55, CDC42EP3, CDK19, CDK7, CEP57, CEP68, CHIC2, CIRBP, CLDN4, CLMN, COL6A2, COL9A3, COQ8A, CSGALNACT1, CSNK1E, CST1, CYTH1, DALRD3,
DCBLD2, DGLUCY, DHRS3, DKK1, DLC1, DNMBP, DOCK9, DSG2, DSP, DUSP4, DUSP5, DUSP6, EEF2, EFNA1, EGFR, EGR2, EGR3, EIF3D, EIF3E, EIF3F, EIF3G, EIF3H, EIF3L, EIF4A2, EIF4B,
EIF5A, EMP1, ENC1, EPCAM, EPHA2, ERCC1, EXOSC5, F2R, F2RL1, FGF13, FHL2, FLNB, FN1, FNTA, FOSB, FOSL1, FOXO3, FXR1, FXYD5, GADD45B, GALC, GALNT7, GCC2, GDI2, GNG11,
GOLGA8A, GOLGB1, GPR137B, GPRC5A, GTF2IRD1, GTPBP8, HBP1, HES1, HMGA1, HMGA2, HMGB2, HSD17B11, ID4, IER3, IGBP1, IGF1R, IGF2BP3, IMPDH2, INHBA, IPO7, IRS1, IRS2, ITGA3, ITGA6, ITGB3,
ITGB5, ITPR3, JAG1, KCNN4, KDM3A, KDSR, KIF13B, KLF2, KLF6, KLHDC2, KLHL24, KRT18, LAMA4, LAMB3, LAMC2, LANCL2, LETMD1, LIF, LXN, MAFF, MARCKS, MET, MGAT4B, MGLL, MLPH,
MNT, MXI1, MYC, MYOF, MZT2A, NAP1L1, NET1, NLE1, NOP53, NOTCH2NLA, NPC1, NPDC1, NPM1, NSA2, NT5E, OPHN1, PARVA, PDLIM4, PGLS, PHB2, PHF3, PHLDA1, PIGP, PIM1, PLAT,
PLAU, PLCB4, PLK1, PLPP2, PMP22, POLD4, PPIE, PTCH1, PXDC1, PYGB, QPCT, RBM3, RBMX, RGS10, RND3, RNMT, RPL10A, RPL14, RPL26, RPL29, RPL35A, RPL36, RPS25, RPS6KA5, RPS9,
RSL1D1, SDC4, SERPINE1, SFRP1, SLC16A6, SLC25A37, SLC25A6, SMAD3, SOX9, SPOCK1, SPRY2, SPSB3, SRPX, STAT6, STX1A, SWAP70, TCF25, TFPI, TFPI2, TGFB1I1, TGIF1, TGM2, THG1L, TIPARP, TLE1,
TM4SF1, TMCO6, TNIP1, TNS3, TOMM20, TPM1, TRIB1, TSC22D1, TSPAN4, UBXN1, UXT, VPS51, VWF, WDR13, WDR45, WEE1, WSB1, WWTR1, ZNF185, ZNF277

Down-regulated or lower (244):
AACS, ABAT, ABCB6, ABCD3, ACACA, ACAT2, ACLY, ACSL3, ADGRL2, AGT, AKR1B10, AKR1C1, AKR1C2, AKR1C3, ALB, ALDH2, ALDOC, ALG8, AOC1, ARF3, ARG2, ARPC5L, ASNS, ASS1, ATG4A,
ATP1B3, ATP6V0D1, BAG2, BAG3, BAMBI, BCHE, BLNK, BNIP3, BSCL2, BST2, C3, CA12, CBR1, CBS, CCND3, CD53, CDC25A, CDC7, CDH1, CDK2AP1, CFB, CHAC1, CHORDC1, CIAPIN1, CLU,
COXFA4L2, CSRP2, CSTA, CTSZ, CXCL10, CXCL13, CYB5A, CYP1B1, CYP4B1, CYP51A1, DBI, DCXR, DDIT4, DEFB1, DHCR24, DHCR7, DNAJA1, E2F2, EAF2, EBP, EGLN3, EIF4EBP1, EIF4G3, ELOVL5, ELOVL6,
EPHX1, ERG28, FADS1, FADS2, FASN, FASTKD3, FASTKD5, FDFT1, FDPS, FDX1, FEN1, FGL2, FKBP14, FLRT3, FOLR1, G6PD, GALNT2, GAS1, GATAD2A, GCH1, GCLM, GDE1, GINS1, GPX2, GSR,
GSTA1, GSTA4, GSTM3, HGD, HILPDA, HMGCR, HMGCS1, HMGN5, HPGD, HSD17B7, HSPA14, HSPA1A, HSPA4L, HSPA5, HSPB8, HSPH1, ICMT, IDH1, IDH3A, IDI1, IDO1, IFI30, IGFBP2, IGFBP5, IL17RB,
IL32, IMPA2, INSIG1, ITGAE, JCHAIN, JMJD6, KIAA0232, KPNA2, LAPTM4B, LMO4, LRP8, LRRC59, LSM1, LSM5, LSS, LTF, MAP1A, MEIS1, MICB, MLEC, MPC2, MSMO1, MSRB1, MYBL2, MYCBP,
NAT1, NDUFS6, NFIL3, NPR3, NSDHL, NSF, NUPR1, PARM1, PCDH17, PCP4, PCSK6, PDIA3, PEG10, PELI1, PELO, PGAM1, PGD, PHGDH, PI3, PIK3R3, PIR, PKM, PLAC8, PNP, POP5,
PPP1R3C, PRKAR2B, PRPF4, PSAT1, PTN, PTP4A1, QPRT, RAB5IF, RAD51C, RCAN2, RDH11, RFX5, RGS2, RIDA, RIT1, RNF6, ROBO1, RPS6KA1, RTN3, S100A4, S100A8, S100A9, SC5D, SCD, SCPEP1,
SDF2L1, SERPINA5, SERPING1, SESN1, SKP2, SLC15A2, SLC25A1, SLC25A44, SLC2A6, SLC31A1, SLC33A1, SLC35B1, SLC3A2, SLC6A8, SLC7A5, SLC7A8, SLPI, SMCO4, SNRPA1, SPTSSA, SQLE, SSR1, SSX2IP, STC2, SUB1,
TAP1, TDG, TECR, TFRC, TIGAR, TIMM17A, TMEM14A, TMT1A, TOB1, TPST2, TRIAP1, TRIM37, TSC22D3, TSPAN13, TUBG1, UCHL3, UNC13B, XPOT, ZNF331

Gene set: WYE-125132
